Organism: Mus musculus
Source: Enrichr library RNAseq Automatic GEO Signatures Mouse
Set type: genes differentially expressed between conditions of a GEO RNA-seq study

Up-regulated or higher (250):
Hvcn1, Kctd2, Mafb, Acad8, Hoxa9, Ecm1, Ang, Ephx1, Ophn1, Zfp418, 1700020L24Rik, Lrrn3, Serpinb9g, Eola1, Rab32, GM42641, Adamtsl4, Adcy3, Yipf4, Lox, Parp12, Kcna4, Spock2, Pxmp4, Khk,
Cat, Atoh8, Acadm, Plce1, Mdga1, 2810047C21Rik1, Penk, Shpk, Maml2, Abcd3, Fabp4, Ccdc180, N4bp1, Zfp93, Dixdc1, Rspo2, Decr1, Asrgl1, Foxo1, Zbtb32, R3hcc1l, Frey1, Maoa, Pfn2, Tmem134,
Armc6, 6430571L13Rik, Lxn, H2-DMa, D630045J12Rik, Zfp874a, Angptl4, Dnase1, Fnta, Smad9, Arid3b, Lamb2, Gucy2e, Cc2d2a, Rufy4, Ids, Lysmd2, Dgat2, Oxr1, Ube2e2, Tap2, Pde4a, Trim25, Esyt3, Nfix,
Noazfp, Adam1a, Mettl27, Plin4, Parm1, Gstt3, Ngly1, Jdp2, Cr1l, Enpp4, Snx10, Timm21, Ippk, Cbs, Phax, Stat1, Atp6v1c2, Sash1, Bbs9, Peli2, Fchsd1, Entpd5, Ccdc102a, Sdc3, Gin1,
Fam149b, Pex6, Mia2, Sema6d, Creb3l3, Cant1, Fam124a, Crot, Wdr83, Celf5, Tnrc18, Glis1, Pde3a, Zc2hc1a, Gldn, Cpt2, Fhl4, Irx5, Tcta, Myo1g, Ankrd44, Bmp4, Orc6, Samhd1, Septin8,
Adgrf5, Avpr1a, Samd11, Clip3, Kctd1, Lims2, Eeig2, Wdr41, Mgll, Fat4, Tbx1, Prickle3, Lrrc75b, Scaper, Hrct1, Lpl, Slc41a3, C1qtnf12, Pex7, Epb41l4b, Srgap3, Arsj, Vps25, Nprl2, Pparg,
Alg11, Layn, Dhrs9, Ptger1, Apbb1ip, Etfdh, Serpinb9f, Serpinb9e, Usp38, Snai2, Gm10288, Mthfs, Mmp28, Adgrl4, Smad6, Olr1, Rfx5, Sh2d4a, Ccdc126, Prokr1, Grem2, 2810021J22Rik, Etfa, Kif5a, Mbnl1,
Zfp324, Oas1c, Sepsecs, Pigg, Elmod2, Grhl1, Dynll2, Ptn, Gnal, Zfp870, Npr2, Mcc, Sybu, Wnk4, Trarg1, Tlr2, Lonp2, Zbtb44, Tigd2, Tpsab1, Cib2, Omd, F3, Slc35a5, Sprr1a,
Pdzd2, L3hypdh, Itgad, Eps8l2, Tent5c, Tex2, BC023829, 4921524J17Rik, Cacna1a, Cd34, Fgf10, Aqp7, Tprkb, Evc2, Nr1h3, Prickle2, Iqce, Iqank1, Camkmt, Golim4, Ccdc60, Fgfr2, Zfp78, Tsen54, Arhgef11,
Papss2, Asphd2, Adipoq, Hebp2, Mtpap, Pik3c3, Dok4, Inka1, Pgrmc1, Rft1, Cc2d1a, Zfp267, GM9747, Irf2, Ccdc90b, Gzme, Plin2, Gm4631, Prrx1, Vnn1, Kazald1, Sncaip, Ankrd46, Trpv6, Tap1

Down-regulated or lower (250):
1810049J17Rik, 9930111J21Rik2, Abhd17c, Abracl, Acly, Acsl4, Adgra2, Agfg2, Ank3, Ankrd33b, Ankrd6, Apol9a, Apol9b, Arhgap22, Arid5a, Arl4c, Atg9b, Atp2b1, B430203G13Rik, Bach1, Bcl2l1, Bid, Cacnb3, Calml4, Capns1,
Cd53, Cdh11, Cdk17, Cdk2, Cdk2ap2, Cdk5r1, Celf1, Cers6, Cfap43, Chst11, Chst3, Chsy1, Clcn5, Clmp, Cnn2, Col17a1, Col18a1, Ctxn1, Cystm1, Dact1, Dennd5b, Dgkz, Dhcr24, Dnajc21, Dot1l,
Dpysl3, Dusp10, Dusp14, Dusp16, Dusp18, Dusp2, Dusp6, Dync1i1, E2f2, E2f4, Edn1, Efnb2, Eml2, Eml4, Epha7, Ern1, Etl4, Ets2, Etv1, F2rl2, Fasn, Fblim1, Fdps, Fhl3, Fibin,
Fmnl3, Frmd4a, Fyb1, Fyn, Galk1, Gcnt2, Rgs16, Gdf11, Gfod1, Glipr1, Glipr2, Gm13230, Gm5380, Got1, Gpsm1, H60c, Hbegf, Hes1, Hk2, Hmcn1, Hmgcr, Igf2bp2, Igfbp2, Il13ra1, Ipmk,
Itgb8, Kcnj12, Kcnk5, Kcnk7, Klc3, Klf5, Klhdc10, Lama5, Lancl3, Lbh, Ldlr, Lef1, Lipg, Lpin2, Lrrc20, Lrrtm2, Lss, Map3k20, Marchf11, Mast4, Matcap1, Mcpt8, Mctp1, Megf10, Memo1,
Mex3b, Mid1ip1, Midn, Milr1, Morc3, Msmo1, Mtcl1, Myl9, Myo1b, Nab2, Nav1, Ncald, Nckap5l, Ndufs7, Nek6, Nlrc3, Nol4, Notch3, Nptx1, Nt5dc2, Nxf3, Pacsin2, Pag1, Parvb, Pcdh18,
Pcdh19, Pde5a, Pdgfd, Pdia5, Pdlim1, Pdlim7, Peg3, Pfkl, Phlda1, Pkp1, Plau, Plcg2, Plekha2, Plekhb1, Plekhh2, Plppr3, Ppargc1a, Ppargc1b, Ppp2r2b, Prdm8, Psmd8, Pstpip2, Qrfp, Raph1, Ret,
Rfx2, Rfx3, Rhob, Rin1, Rnf157, Rps6ka2, Rps6ka3, Rtp3, Rundc3a, Sc5d, Schip1, Sec14l1, Sema5a, Septin9, Aig1, Shb, Sipa1l2, Slc16a2, Slc20a2, Slc23a2, Slc30a4, Slc35e4, Slc7a11, Slpi, Smim3,
Snx24, Acat2, Sox11, Sox13, Sp6, Spn, Sqle, Srebf2, St6gal1, Stac2, Stmn4, Ston2, Stra6, Strip2, Sulf1, Susd1, Synj2, Syt13, Tacc2, Tas1r2, Tbc1d1, Tbcd, Tcirg1, Tead2, Tenm4,
Tfrc, Tigit, Timm8b, Timp1, Tln1, Tlnrd1, Tmcc3, Tmem132a, Tnfsf9, Traf1, Trim24, Trim8, Trio, Tssc4, Tubb2a, Tubb2b, Ubash3b, Ube2d1, Ube2f, Ugcg, Vash1, Vcan, Wdr36, Zfp57, Zim1

Gene list: Study Myogenic Overexpression Pparγ GSE99399 1
Study: GSE99399
